Gene list: CPC008 A375 6H-BRD-K45278408-10.0
Species: Homo sapiens
Database: Enrichr library LINCS L1000 Chem Pert
Set type: genes differentially expressed after treatment with a drug or compound
Resource: https://clue.io/

Up-regulated or higher (41):
ABCC6, ABCC8, AGRN, ALDOB, AMZ2, BCR, BICD1, C11ORF48, CAPRIN1, CASKIN2, CD81, CDHR1, CDK10, CEP68, CLN3, CLU, ECEL1, ENSA, EP300, ERC2-IT1, ERLIN1, GLO1, HDC, HHEX, INVS,
MIA2, MYDGF, NQO2, NR0B2, NRG1, PGRMC1, PLXDC1, PLXNA1, PRX, PTK2B, RASGRF1, RNASEH2A, RNF34, SLC38A6, SYNGR3, XPNPEP2

Down-regulated or lower (7):
ALG12, ARSD, AURKA, CHRNA3, DSG2, PDE4DIP, TCF12
